# LJP005 A375 24H-enzastaurin-10

Organism: Homo sapiens
Source: Enrichr library LINCS L1000 Chem Pert
Set type: genes differentially expressed after treatment with a drug or compound
Resource: https://clue.io/

Up-regulated or higher (85):
NEFH, GEM, APBB2, RBP1, MINDY1, MTSS1, ADGRL2, AKAP12, GMPR, BNC2, NID2, KAZN, ROBO1, UCHL1, ALDH1A1, ASS1, CCL2, RFC5, LTF, PMP22, COL16A1, TMEM35A, SNAP25, WFDC1, PIK3C2B,
H2AC6, ARL4C, BEX1, PDZRN3, IFI44L, STMN2, NUDT9, TGFBR3, PBX3, TFAP2A, VLDLR, RET, SUSD4, SCG5, BMP4, LAMP5, CLU, PTGER2, SOX9, TPSAB1, LEF1, MMP7, PSD3, DHRS2, AGL,
SFN, RHOV, LGALS3BP, SQOR, SYNE2, SFRP1, SPTAN1, MRPS30, SOX4, FAT1, PTN, TPSB2, FAIM2, NEFL, CELF2, DHCR24, MYLK, CXCL10, AHNAK2, CD69, AKR1B10, H2BC5, COL14A1, DLK1, SCGB2A2,
IL1RN, STK10, LGR5, CFB, KLF4, TSC22D1, CXADR, FHL1, GREM1, FRZB

Down-regulated or lower (50):
GOLM1, IGF1R, MOK, CAV2, CCNB1, MT1F, CEP55, IGLV2-23, OXTR, GADD45B, FKBP11, CSGALNACT1, PSPH, MT1E, SORBS3, IGFBP3, DLGAP5, ENPP2, CCN1, RAB25, FSTL1, FOLR1, MMP1, ASPM, IFITM3,
NEK7, PLOD2, GNG10, COTL1, ARHGDIB, BNIP3L, E2F2, PAWR, RDX, RAD51C, CD59, CCN2, KIF20A, H2AX, SH3TC1, TAGLN, GLIPR1, TF, POSTN, HBB, ALDH1A3, MT1HL1, IGHM, RFC2, PRSS23
